# LJP006 HS578T 24H-AS-605240-10

Organism: Homo sapiens
Source: Enrichr library LINCS L1000 Chem Pert
Set type: genes differentially expressed after treatment with a drug or compound
Resource: https://clue.io/

Up-regulated or higher (78):
ASS1, SPON2, KRT14, PDIA5, BBX, TRIB1, CRABP2, CEBPD, IFI6, LIMS2, OSBPL9, ABHD4, ATXN1, ARMCX3, ME1, MN1, MAF, HMOX1, CARMIL1, GDPD5, RAP2A, BAMBI, ISG15, SLC38A1, NCOA3,
RAB9A, SLC1A4, TNS1, NREP, MFAP3L, ARID5B, CA12, STK26, HLA-DQA1, OXTR, EPAS1, MAGED2, ZMYM2, RHOQ, H2BC5, MAGEA3, CYP1B1, CYFIP2, CRYAB, CDA, TSC22D3, ARG2, ASMTL, SLC25A4, PLAAT3,
ZHX2, ASNS, SH3BGRL, CTH, IGKC, TPD52L1, CD24, ATP1B1, H2AC6, LPL, MBNL2, CRISPLD2, PIEZO2, MTSS1, CNOT4, MXRA5, CHAC1, FTH1, YPEL5, ARMCX6, TP53I3, DDR1, CREB1, SPATA20, IGHM,
FSTL3, BACE2, FKBP9

Down-regulated or lower (131):
ASF1B ASPH ATAD2 AURKB BNIP3 BRCA1 CCNA2 CCNB2 CCND1 CCNE2 CDC25A CDC45 CDC6 CDCA4 CDK1 CENPF CENPU CEP55 CHAF1A CKS1B CLDN18 COL1A2 CSE1L CST6 DCK
DDX3Y DHFR DHRS2 DSCC1 DTL DUSP6 DUT EFHD2 EMP1 EMP3 ERAP2 ETV1 ETV5 F2RL1 FABP7 FANCI FEN1 FOSL1 FOXM1 GABRP GINS1 GINS2 HAT1 HMGA1 HMGB2
HSPD1 IARS2 IL1R2 ITGA6 KIF18B KLF4 LAMA3 LIG1 LMNB1 LMNB2 LOC100505650 LRIG1 LYZ MAD2L1 MAFF MCM2 MCM3 MCM4 MCM5 MCM6 MCM7 MSH2 MYBL1 MYBL2 NAP1L1
NEK2 NEMP1 NET1 NPTX1 NRN1 NT5E P2RY14 PCLAF PCNA PDAP1 PGC PHLDA1 PHLDA2 PLOD2 POLE2 PRC1 PRKDC PROM1 PTGER2 RAD51AP1 RANBP1 RFC2 RFC3 RFC4 RFC5
RFWD3 RPA2 RRM1 RRM2 SCGB2A1 SFRP1 SLC16A3 SLC4A4 SOSTDC1 SPARCL1 SPON1 SPRY2 ST18 ST3GAL5 STEAP1 STX1A SUV39H1 TFPI2 THBS1 TIMELESS TLR4 TMEM100 TMPO TNFRSF21 TRIP13
TYMS UBE2S UNG WEE1 WWTR1 ZWINT
